Organism: Mus musculus
Source: Enrichr library RNAseq Automatic GEO Signatures Mouse
Set type: genes differentially expressed between conditions of a GEO RNA-seq study

Up-regulated or higher (250):
Gcsh, Snrpa1, Psmd7, Cdk5rap1, Gins1, Epn2, Hspd1, Adgrl1, Myo10, Ca12, Ddx3y, Xpot, Qsox2, Setd6, Slc44a1, Slc9b2, Fus, Iars1, Fam98a, Hus1, Mthfd2, Bmyc, Prmt7, Yars1, Rad51,
Bcs1l, Ddx1, Eif3c, Tsen2, Snrpd1, Mrps5, Rps2, Tipin, Rcl1, Acadvl, Pabpc4, Dennd6b, Slc7a1, Mrps28, Mcm6, Umps, Hspa9, Tdg, Nasp, Nmt2, Lig1, Slc12a2, Tbc1d19, Asph, Rft1,
Snrpd3, Cdc45, Odc1, Nars1, Smyd2, Cinp, G6pc3, Atp5f1b, Ints4, Vdac2, Gars1, Timm8a1, Lyar, Asns, Orc1, Bzw2, Shmt2, Hmgn1, Zfp422, Stoml2, Ran, BC055324, Eef1akmt2, Ankrd28, Cnbp,
Lars1, Tcp1, Ssrp1, Ctps1, Egr1, Aars1, Cdca7, U2af1, Npr3, Ybx3, Rbbp7, Phactr2, Ppie, Orc6, Eef1g, Eif4e, Mrpl48, Fbl, Rnaseh2c, Cep290, Sdad1, Farsb, Polr1h, St13, Suclg2,
Pals2, Pa2g4, Rbpj, Zfp827, Noc2l, Thg1l, Coq3, Atic, Tnfsf11, Map1b, Hnrnpa1, Rgs1, Mrps10, Wdr43, Timeless, Ppfibp1, Gtf2ird1, Nhp2, Relb, Mrpl23, Etv4, Surf2, Prelid3b, Tfrc, Hsp90ab1,
Tmtc3, Irf8, Metap1, Bltp3a, Abce1, Mcm8, Mrpl17, Nop56, Cks2, Clpb, Lmna, Slc3a2, Gpd2, Uap1, Gtpbp4, Marchf8, Etfb, Pdap1, Gtf2e1, Cnih1, Slc4a11, Srsf7, Nudcd2, Nutf2-ps1, Spp1,
Selenow, Hk2, Las1l, Cct8, Eef1e1, Nop14, Chchd4, Ptk2, Mt2, Plagl1, Hccs, Larp1b, Ninj1, Ipo5, Mrps25, Galnt3, Eno2, Rrs1, Gnl2, Pim3, Psph, Rassf8, Cct7, Rasgrp3, Coq7,
Atf4, Epb41l2, Med9, Impdh2, Xrcc5, Serpinb6a, Eif2b3, Tsr1, Nup43, Clns1a, Psat1, Mmachc, R3hcc1, Ryk, Uhrf1, Phgdh, Ybx1, Rrp15, Morf4l2, Hspa14, Tars1, Slc7a5, Dut, Cpd, Lmnb2,
Trio, Cct2, Nek4, Rfc4, Ndufa5, Slc1a4, Dtl, Slc12a4, Rrp1b, Gar1, Acsf3, Ahi1, Fam98b, Nucleolin, Mrto4, Adarb1, Pum3, Fdx2, Cars1, Cfap298, Nsun2, Bcat1, Pex3, Rpl10, Mrpl27,
Set, Pes1, Hspa5, Mt1, Rfc3, Hax1, Tspan3, Mthfd1, Ncs1, Kif13a, Ptges2, Uty, Zfp629, Gstcd, 9130401M01Rik, Eprs1, Mars1, C1qbp, Chd1l, Kdm5d, Rbmx2, Slc25a5, Ocrl, Uchl3, Fh1

Down-regulated or lower (249):
Ggt1 Atp10d Tcf7 Saraf Trim56 Sike1 Plac8 Gbp8 Slc60a1 Gm11346 Gzmd Irf7 Zfp169 Gbp3 Gvin4 Cd79b Lsp1 Trbv19 Abcg1 Nr3c1 AB124611 Grb7 Ube2h Cacna1i Baiap3
Selplg Ripor2 Cyria Gzmc Ccr2 Arhgef11 Socs3 Ssh2 Gpr155 Spn Rom1 Ablim1 Lzts2 Dyrk1b 1700025G04Rik Orai2 Sema4a Gzmg Txnip Ppm1l Zbtb42 BC094916 Ifit1bl1 Ms4a4b Map3k5
GM10800 Slc2a4rg-ps Osbpl5 Pik3r5 Grap2 Fgd2 Ifi208 Cd7 Gvin3 Bcl2l11 Irf9 Fut8 Mndal Acss1 H2-T24 Oas3 Irf2 Nhsl2 Hepacam2 F2rl1 Myo6 GM10801 Selenop Rnf144a Elovl5
Resf1 Cd55 Morc1 Sp100 Klf11 Prrt2 Cdk19 Smad5 Dennd1c Ctsa Tbxa2r Fry Vps13c Cmpk2 Tcn2 Pias1 Atf7ip Adamtsl4 Ifnar1 Irgm2 Tmem63a Gstt1 Tmem221 Zfp287 Ddx60
Pag1 a L1cam AI467606 Tnrc6b Xaf1 Epsti1 9930111J21Rik2 Rtp4 Pnrc1 Klf3 Kdm6a Ifi213 Tet3 Trib2 9930111J21Rik1 Inpp4b Oas1b Mtmr3 Prkcq Dusp7 Dipk1a Apbb1 Igsf23 Rapgef2
Syne2 Gm2a Btg2 Zbp1 Scml4 Sfn Il6ra Gm8369 Fcer1g Wdr97 Tcp11l2 Gbp2b Rab6b Trim34a Chil5 Atp1b3 Ulbp1 Frmd5 Tmem37 Cacna1c Sertad3 Napsa Il10ra Fam89a Ube2l6
Impdh2-ps Drc1 Pbxip1 Cd2 Gbp9 Slfn8 Mylip Smpd1 Spata13 Hmgb1-ps8 Ltf Rnasel Gm26992 Fam117a Kif21b Kcna3 Arid5b Itpkb Rbpms Gbp6 Pde3b Fgd6 Itgb3 Nipal3 Zfp53
Stat4 Tmprss13 Qprt Vsir Nsd3 Crebrf Nsg2 Evl Axin2 Gbp4 Ifi203 Tmem140 Trim30a Rin3 Itgam Rasa3 Gna15 Irak2 Add3 Nck2 Cd244a Ifitm1 Gpr137b Ifi209 Bach2
Ypel3 Ecm1 Ms4a6c Arhgap25 Clec12a Irf2bpl Gbp7 Nacc2 Samhd1 Klrd1 Glul Themis2 Plxdc1 Usp28 Rap1gap2 Cacna1b Npc2 Phf11b St8sia6 Ighd Itih5 Tmem64 Ano8 Ly6c2 Samd9l
Klf7 Cacnb1 Zfp217 Itga2 Gm29808 Kat2b Ptgir Arhgef18 Atp8b4 H2-Aa Plekha6 Gramd4 Pde2a Ifi206 Oas1a Tnfrsf22 Klf2 Pglyrp1 Oas2 Ankrd44 Hrh2 Zfp467 Elf1 Dock11

Gene set: Crispr Non-Canonical Nucleosome Baf GSE129846 5
Study: GSE129846
